# CPC008 HCC515 6H-ncgc00165188-01-10.0

Organism: Homo sapiens
Source: Enrichr library LINCS L1000 Chem Pert
Set type: genes differentially expressed after treatment with a drug or compound
Resource: https://clue.io/

Up-regulated or higher (82):
- AFF1 (ALF transcription elongation factor 1)
- APBA1 (amyloid beta precursor protein binding family A member 1)
- AQP1 (aquaporin 1 (Colton blood group))
- ASCL1 (achaete-scute family bHLH transcription factor 1)
- BAG3 (BAG cochaperone 3)
- BMP10 (bone morphogenetic protein 10)
- C1orf35 (chromosome 1 open reading frame 35)
- C2CD2L (C2CD2 like)
- CALU (calumenin)
- CAPG (capping actin protein, gelsolin like)
- CCHCR1 (coiled-coil alpha-helical rod protein 1)
- CCND2 (cyclin D2)
- CHAC1 (ChaC glutathione specific gamma-glutamylcyclotransferase 1)
- COPS7B (COP9 signalosome subunit 7B)
- CPOX (coproporphyrinogen oxidase)
- EDA2R (ectodysplasin A2 receptor)
- EI24 (EI24 autophagy associated transmembrane protein)
- EMG1 (EMG1 N1-specific pseudouridine methyltransferase)
- ENDOU (endonuclease, poly(U) specific)
- ERBB3 (erb-b2 receptor tyrosine kinase 3)
- ETS1 (ETS proto-oncogene 1, transcription factor)
- FBXO24 (F-box protein 24)
- FSD1 (fibronectin type III and SPRY domain containing 1)
- FZR1 (fizzy and cell division cycle 20 related 1)
- GABPB1 (GA binding protein transcription factor subunit beta 1)
- GAPDH (glyceraldehyde-3-phosphate dehydrogenase)
- GCLC (glutamate-cysteine ligase catalytic subunit)
- GOLGA1 (golgin A1)
- HMOX1 (heme oxygenase 1)
- HSPA1L (heat shock protein family A (Hsp70) member 1 like)
- HTR5A (5-hydroxytryptamine receptor 5A)
- IDH3G (isocitrate dehydrogenase (NAD(+)) 3 non-catalytic subunit gamma)
- IFNGR1 (interferon gamma receptor 1)
- IFT122 (intraflagellar transport 122)
- IGHM (immunoglobulin heavy constant mu)
- IMPDH1 (inosine monophosphate dehydrogenase 1)
- ITIH4 (inter-alpha-trypsin inhibitor heavy chain 4)
- ITM2B (integral membrane protein 2B)
- KAT8 (lysine acetyltransferase 8)
- KCNA3 (potassium voltage-gated channel subfamily A member 3)
- KIF18B (kinesin family member 18B)
- LAMB4 (laminin subunit beta 4)
- LONP2 (lon peptidase 2, peroxisomal)
- LSM14A (LSM14A mRNA processing body assembly factor)
- MARS1 (methionyl-tRNA synthetase 1)
- NENF (neudesin neurotrophic factor)
- NOX4 (NADPH oxidase 4)
- NPEPL1 (aminopeptidase like 1)
- PAFAH1B3 (platelet activating factor acetylhydrolase 1b catalytic subunit 3)
- PGAM1 (phosphoglycerate mutase 1)
- PKLR (pyruvate kinase L/R)
- PPP2R5B (protein phosphatase 2 regulatory subunit B'beta)
- PPP2R5C (protein phosphatase 2 regulatory subunit B'gamma)
- PRX (periaxin)
- PYGO1 (pygopus family PHD finger 1)
- RAB3GAP2 (RAB3 GTPase activating non-catalytic protein subunit 2)
- RAD50 (RAD50 double strand break repair protein)
- REEP4 (receptor accessory protein 4)
- RELB (RELB proto-oncogene, NF-kB subunit)
- RGS5 (regulator of G protein signaling 5)
- RGS9 (regulator of G protein signaling 9)
- RPA1 (replication protein A1)
- RREB1 (ras responsive element binding protein 1)
- SFI1 (SFI1 centrin binding protein)
- SFN (stratifin)
- SLC30A3 (solute carrier family 30 member 3)
- TAF1A (TATA-box binding protein associated factor, RNA polymerase I subunit A)
- TAF4 (TATA-box binding protein associated factor 4)
- TAF5 (TATA-box binding protein associated factor 5)
- TAOK2 (TAO kinase 2)
- TAX1BP1 (Tax1 binding protein 1)
- TBC1D9B (TBC1 domain family member 9B)
- TCF12 (transcription factor 12)
- TFCP2 (transcription factor CP2)
- TIMP3 (TIMP metallopeptidase inhibitor 3)
- TMEM106C (transmembrane protein 106C)
- UCP3 (uncoupling protein 3)
- WNT7A (Wnt family member 7A)
- WSB2 (WD repeat and SOCS box containing 2)
- ZNF821 (zinc finger protein 821)
- ZNF83 (zinc finger protein 83)
- ZNF862 (zinc finger protein 862)

Down-regulated or lower (89):
- AAK1 (AP2 associated kinase 1)
- ACOT9 (acyl-CoA thioesterase 9)
- ADGRB3 (adhesion G protein-coupled receptor B3)
- ADM (adrenomedullin)
- ADRA1A (adrenoceptor alpha 1A)
- AIMP2 (aminoacyl tRNA synthetase complex interacting multifunctional protein 2)
- AK2 (adenylate kinase 2)
- AKR1C1 (aldo-keto reductase family 1 member C1)
- ALDH6A1 (aldehyde dehydrogenase 6 family member A1)
- AMOT (angiomotin)
- AOAH (acyloxyacyl hydrolase)
- APEH (acylaminoacyl-peptide hydrolase)
- ARAP2 (ArfGAP with RhoGAP domain, ankyrin repeat and PH domain 2)
- ARHGAP33 (Rho GTPase activating protein 33)
- ARMH3 (armadillo like helical domain containing 3)
- ASMT (acetylserotonin O-methyltransferase)
- ATF4 (activating transcription factor 4)
- ATP2A3 (ATPase sarcoplasmic/endoplasmic reticulum Ca2+ transporting 3)
- AURKA (aurora kinase A)
- B3GALT1 (beta-1,3-galactosyltransferase 1)
- B4GALT3 (beta-1,4-galactosyltransferase 3)
- BAHD1 (bromo adjacent homology domain containing 1)
- BET1 (Bet1 golgi vesicular membrane trafficking protein)
- BNC2 (basonuclin zinc finger protein 2)
- C10orf88 (chromosome 10 open reading frame 88)
- C1orf159 (chromosome 1 open reading frame 159)
- C2 (complement C2)
- CASP10 (caspase 10)
- CD6 (CD6 molecule)
- CDC5L (cell division cycle 5 like)
- CENPM (centromere protein M)
- CHD3 (chromodomain helicase DNA binding protein 3)
- CHIC2 (cysteine rich hydrophobic domain 2)
- CLDN7 (claudin 7)
- CLN5 (CLN5 lysosomal BMP synthase)
- CPNE6 (copine 6)
- CRB1 (crumbs cell polarity complex component 1)
- CTSD (cathepsin D)
- CX3CL1 (C-X3-C motif chemokine ligand 1)
- CYB5B (cytochrome b5 type B)
- CYP1A1 (cytochrome P450 family 1 subfamily A member 1)
- DENR (density regulated re-initiation and release factor)
- DHRS2 (dehydrogenase/reductase 2)
- DNTTIP2 (deoxynucleotidyltransferase terminal interacting protein 2)
- DOCK9 (dedicator of cytokinesis 9)
- DPF2 (double PHD fingers 2)
- DPT (dermatopontin)
- DSP (desmoplakin)
- EHD1 (EH domain containing 1)
- EIF3M (eukaryotic translation initiation factor 3 subunit M)
- EIF4B (eukaryotic translation initiation factor 4B)
- ELK4 (ETS transcription factor ELK4)
- EMC7 (ER membrane protein complex subunit 7)
- FAM50A (family with sequence similarity 50 member A)
- FBXO11 (F-box protein 11)
- FMO2 (flavin containing dimethylaniline monoxygenase 2)
- FUT9 (fucosyltransferase 9)
- FZD2 (frizzled class receptor 2)
- GABRP (gamma-aminobutyric acid type A receptor subunit pi)
- GATA3 (GATA binding protein 3)
- GCAT (glycine C-acetyltransferase)
- GDI2 (GDP dissociation inhibitor 2)
- GLRX (glutaredoxin)
- GNG11 (G protein subunit gamma 11)
- GPAA1 (glycosylphosphatidylinositol anchor attachment 1)
- GSDME (gasdermin E)
- HIKESHI (heat shock protein nuclear import factor hikeshi)
- HOOK1 (hook microtubule tethering protein 1)
- HOXD10 (homeobox D10)
- IFNA2 (interferon alpha 2)
- IL16 (interleukin 16)
- ITGB3 (integrin subunit beta 3)
- KDSR (3-ketodihydrosphingosine reductase)
- NIPSNAP1 (nipsnap homolog 1)
- NR2F6 (nuclear receptor subfamily 2 group F member 6)
- NT5DC2 (5'-nucleotidase domain containing 2)
- OR2W1 (olfactory receptor family 2 subfamily W member 1)
- PCM1 (pericentriolar material 1)
- PHKB (phosphorylase kinase regulatory subunit beta)
- PLEKHH3 (pleckstrin homology, MyTH4 and FERM domain containing H3)
- PNLIPRP2 (pancreatic lipase related protein 2 (gene/pseudogene))
- RAP1GAP (RAP1 GTPase activating protein)
- RFX5 (regulatory factor X5)
- SATB1 (SATB homeobox 1)
- SGF29 (SAGA complex associated factor 29)
- SH3BP5 (SH3 domain binding protein 5)
- SKIC2 (SKI2 subunit of superkiller complex)
- SMNDC1 (survival motor neuron domain containing 1)
- TATDN2 (TatD DNase domain containing 2)
